LJP005 BT20 24H-GSK-690693-10
Homo sapiens, Enrichr library LINCS L1000 Chem Pert

Set type: genes differentially expressed after treatment with a drug or compound
Resource: https://clue.io/

Up-regulated or higher (42):
DUSP6, KLHDC2, RAMP1, WLS, CHIC2, ANO1, IGF2BP3, SLC46A3, LGALS8, ANKRD10, IGFBP7, AZGP1, HBP1, PIK3IP1, ANKRD36B, MAFF, SMAD3, ERBB3, CDKN1C, MBP, FST, HLA-DPA1, PTPRC, OLFML2A, ABCA1,
FOXO1, GLUL, SOX4, ALDH1A3, N4BP2L2, KDM3A, CFLAR, DACH1, ABCG1, HSPA1A, RSRP1, SH3BP4, HMOX1, NEAT1, KLHL24, PRKAR1A, KDM5B

Down-regulated or lower (48):
- AKR1C1 (aldo-keto reductase family 1 member C1)
- AKR1C2 (aldo-keto reductase family 1 member C2)
- ALOX5 (arachidonate 5-lipoxygenase)
- AMIGO2 (adhesion molecule with Ig like domain 2)
- ATP1B1 (ATPase Na+/K+ transporting subunit beta 1)
- BZW2 (basic leucine zipper and W2 domains 2)
- CALML4 (calmodulin like 4)
- CAPN2 (calpain 2)
- CYP1B1 (cytochrome P450 family 1 subfamily B member 1)
- DLEU1 (deleted in lymphocytic leukemia 1)
- DLK1 (delta like non-canonical Notch ligand 1)
- ENO1 (enolase 1)
- FGFR2 (fibroblast growth factor receptor 2)
- HPGD (15-hydroxyprostaglandin dehydrogenase)
- HSPA8 (heat shock protein family A (Hsp70) member 8)
- KRT17 (keratin 17)
- LIMCH1 (LIM and calponin homology domains 1)
- MICAL2 (microtubule associated monooxygenase, calponin and LIM domain containing 2)
- NEDD9 (neural precursor cell expressed, developmentally down-regulated 9)
- OLFM4 (olfactomedin 4)
- P4HB (prolyl 4-hydroxylase subunit beta)
- PGAM1 (phosphoglycerate mutase 1)
- PGM1 (phosphoglucomutase 1)
- PKM (pyruvate kinase M1/2)
- PNP (purine nucleoside phosphorylase)
- PPARG (peroxisome proliferator activated receptor gamma)
- PPP1R3C (protein phosphatase 1 regulatory subunit 3C)
- PPP3CA (protein phosphatase 3 catalytic subunit alpha)
- PSCA (prostate stem cell antigen)
- PYCR1 (pyrroline-5-carboxylate reductase 1)
- RRAD (RRAD, Ras related glycolysis inhibitor and calcium channel regulator)
- RRM2 (ribonucleotide reductase regulatory subunit M2)
- S100A2 (S100 calcium binding protein A2)
- S100A9 (S100 calcium binding protein A9)
- S100P (S100 calcium binding protein P)
- SCGB1A1 (secretoglobin family 1A member 1)
- SFN (stratifin)
- SLPI (secretory leukocyte peptidase inhibitor)
- SNAP25 (synaptosome associated protein 25)
- SSX1 (SSX family member 1)
- STAT1 (signal transducer and activator of transcription 1)
- TFRC (transferrin receptor)
- TIMP1 (TIMP metallopeptidase inhibitor 1)
- TLCD3A (TLC domain containing 3A)
- TMEM100 (transmembrane protein 100)
- TYMS (thymidylate synthetase)
- UAP1 (UDP-N-acetylglucosamine pyrophosphorylase 1)
- VDAC1 (voltage dependent anion channel 1)
